Set: BRD-K88510285_B675700.cdx_PC3_6.0_h_0.04_um
Species: Homo sapiens
Database: Harmonizome dataset LINCS L1000 CMAP Signatures of Differentially Expressed Genes for Small Molecules
Set type: small molecule perturbation
Association: gene-small molecule associations by differential expression of gene following small molecule perturbation
Measurement: gene expression by L1000 assay

Increased expression (89):
P4HA2, WIF1, CDKN1A, PMAIP1, CHORDC1, JUNB, CD99, HMOX1, MAFB, UGDH, NEFL, COL3A1, SLC7A8, TDP2, ANKRD12, NQO1, HLA-DQA1, MMP7, BAG3, SERPINH1, JUN, HMGCS1, PKD1P1, KLF9, 1060P11.3,
SGK1, SLC1A3, PIR, CTH, DDIT4, ATF3, S100A9, SAT1, DNAJA1, BTG3, IFRD1, DNAJB9, ANOS1, SLC39A14, SLC7A11, SDC2, TPM4, CCL2, UBXN4, SQSTM1, TNFAIP3, CXCL8, GCLM, CPM, RCAN1,
SLC75A1, HERPUD1, DNAJB4, CBR3, DUSP2, KLHL21, GADD45B, MLLT11, MINK1, ABHD4, HSPA2, ZC3H15, ANKRD10, CDC42BPA, CASP7, CACYBP, HSPH1, RNASE1, HSP90AA1, AKR1B10, FAM53C, MSX1, MICB, HSP90AB1, SOD2,
HSPA5, PKM, HSPB8, OSER1, HSPA6, EPHX1, PPP1R15A, NDRG1, DNAJB1, SRGN, TRIM2, HSPB1, HSPA8, FASTKD5

Decreased expression (82):
- ABHD2 (abhydrolase domain containing 2, acylglycerol lipase)
- ADGRE5 (adhesion G protein-coupled receptor E5)
- ADH1B (alcohol dehydrogenase 1B (class I), beta polypeptide)
- ADO (2-aminoethanethiol dioxygenase)
- ADRB2 (adrenoceptor beta 2)
- AGTR1 (angiotensin II receptor type 1)
- AHNAK2 (AHNAK nucleoprotein 2)
- ALCAM (activated leukocyte cell adhesion molecule)
- AMIGO2 (adhesion molecule with Ig like domain 2)
- ANXA3 (annexin A3)
- ARHGAP29 (Rho GTPase activating protein 29)
- ASPH (aspartate beta-hydroxylase)
- B3GNT1
- BIK (BCL2 interacting killer)
- BTBD3 (BTB domain containing 3)
- C11ORF48
- CAV1 (caveolin 1)
- CCDC85B (coiled-coil domain containing 85B)
- CCNA2 (cyclin A2)
- CCND1 (cyclin D1)
- CD24 (CD24 molecule)
- CD36 (CD36 molecule (CD36 blood group))
- CLIC3 (CLIC family member 3)
- COG2 (component of oligomeric golgi complex 2)
- CTBP2 (C-terminal binding protein 2)
- DES (desmin)
- DKK3 (dickkopf Wnt signaling pathway inhibitor 3)
- DUOX2 (dual oxidase 2)
- DUSP4 (dual specificity phosphatase 4)
- DUSP6 (dual specificity phosphatase 6)
- E2F5 (E2F transcription factor 5)
- EPB41L4B (erythrocyte membrane protein band 4.1 like 4B)
- FLRT2 (fibronectin leucine rich transmembrane protein 2)
- FST (follistatin)
- G0S2 (G0/G1 switch 2)
- GSTM3 (glutathione S-transferase mu 3)
- HOXA10 (homeobox A10)
- HOXA5 (homeobox A5)
- IGFBP3 (insulin like growth factor binding protein 3)
- IRS1 (insulin receptor substrate 1)
- KRT18 (keratin 18)
- LGALS1 (galectin 1)
- LGALS3 (galectin 3)
- LYSET (lysosomal enzyme trafficking factor)
- MAGEA12 (MAGE family member A12)
- MAGEA3 (MAGE family member A3)
- MAGEA6 (MAGE family member A6)
- MGLL (monoglyceride lipase)
- MUC5AC (mucin 5AC, oligomeric mucus/gel-forming)
- MXRA7 (matrix remodeling associated 7)
- MYBL1 (MYB proto-oncogene like 1)
- MYH11 (myosin heavy chain 11)
- MYOF (myoferlin)
- NFIB (nuclear factor I B)
- NT5E (5'-nucleotidase ecto)
- PBX3 (PBX homeobox 3)
- PCP4 (Purkinje cell protein 4)
- PEG10 (paternally expressed 10)
- PEG3 (paternally expressed 3)
- PHLDA1 (pleckstrin homology like domain family A member 1)
- PLAAT3 (phospholipase A and acyltransferase 3)
- PLPP3 (phospholipid phosphatase 3)
- PODXL (podocalyxin like)
- PPP1R3C (protein phosphatase 1 regulatory subunit 3C)
- PRKAR2B (protein kinase cAMP-dependent type II regulatory subunit beta)
- PSRC1 (proline and serine rich coiled-coil 1)
- RAMP1 (receptor activity modifying protein 1)
- RRS1 (regulator of ribosome synthesis 1)
- SCAND1 (SCAN domain containing 1)
- SOX4 (SRY-box transcription factor 4)
- SPARC (secreted protein acidic and cysteine rich)
- TACSTD2 (tumor associated calcium signal transducer 2)
- TCEAL4 (transcription elongation factor A like 4)
- TFF1 (trefoil factor 1)
- TPM1 (tropomyosin 1)
- TRIM44 (TRIM family member 44)
- VEGFC (vascular endothelial growth factor C)
- WFDC1 (WAP four-disulfide core domain 1)
- ZBED2 (zinc finger BED-type containing 2)
- ZBED5 (zinc finger BED-type containing 5)
- ZNF185 (zinc finger protein 185 with LIM domain)
- ZSCAN18 (zinc finger and SCAN domain containing 18)
